Organism: Homo sapiens
Source: Harmonizome dataset CM4AI KOLF21J CRISPRi Gene Perturbation Atlas
Set type: gene perturbation
Association: gene-gene perturbation associations by differential expression of gene A following perturbation of gene B
Measurement: gene expression by RNA-seq

Increased expression (576):
LGR5, KCNE4, ASB7, FKBP2, EHD2, ATP1A3, RDH12, COL4A3, ZBTB22, NEURL1, LYPD3, DDIT4L, FHIP2B, ZNF630, RAB37, TRIM68, SATL1, NFKBID, DCLRE1B, ARL9, MPV17L2, ADORA2A, KLK13, RALGDS, MIF4GD,
OTUB2, NME5, H2BC18, GJB1, PLIN5, P2RX7, MOGAT1, CREBRF, PEX39, IL17RE, LRCH4, MRPL46, MSRB3, PADI1, E2F8, VPREB3, GREM2, CLEC2L, LOXL4, MYOZ1, HYI, IL32, PCDHA5, KLHL26, MTNR1A,
TMEM81, PMS2, SLC35E4, TM6SF2, PCDHB14, CBR3, SLC28A2, PRB3, PCDHB12, PIK3C2G, NRBP2, SCN3B, NUTM2E, OR2A14, SLC24A5, TBC1D26, FZD9, FZD8, CDK3, ZNF385C, IL6, HBQ1, ZNF771, GZMM, C5orf58,
NR1I2, RASEF, CCDC160, CRLF2, SPDYE18, TMEM86B, FRS3, C4orf33, ACTA1, IGSF11, KCNJ14, KCNJ10, FGF11, LYSMD1, ARHGAP9, CATSPER4, TMEM187, GPRASP1, RCSD1, PNCK, ZNF182, STRIP2, ASMT, CA2, MYBPC1,
OXTR, TTC39A, NLRP10, KAT5, OR2A42, PARP12, CRB2, KCNE5, TTPA, ZBTB49, NAGS, LRRC55, COL16A1, ADAM33, XCL1, VSTM2B, GSTM2, NPY5R, CCDC68, C1GALT1C1, FAM86B1, FAM86B2, SH2D6, SLC25A44, LIX1L,
NAGA, MROH6, BSND, FIGNL1, XPNPEP2, TIPARP, TSSK6, HARBI1, PLAUR, ARHGEF25, CIART, PIGA, AKAP5, KLHL34, SLC22A14, SMPDL3A, DHRS2, ECT2L, TAS2R30, TMPRSS11E, ENPP3, CTRL, MAGED4, CHRNG, ZNF691,
ZNF699, ZNF157, B3GNT4, RENBP, MDH1B, IL11RA, ZNF17, RNF139, RAC2, DPYSL4, INHBE, SPSB1, MRAP, ABCB4, RCAN2, MESP2, ITGB3, RWDD2A, GLRB, TNFRSF11B, ARC, IRAG2, KIFC3, STRA6, MINDY1,
PRH1, CTSO, SOSTDC1, SERPINI2, FKBP6, HUS1B, TNFRSF25, HSD17B1, TRIM54, EMP3, RSPH10B, LIME1, P2RX4, SIAH2, RNF122, SNCG, ALX3, ASTL, PRH1-TAS2R14, AANAT, CISH, HJV, ADCY10, TM4SF19, ADAM18,
H4C16, DENND2D, FNDC10, TTC29, SLC17A6, NOTCH2NLC, FAM240C, SPMIP2, KRABD3, LRTM3, UPK1A, SEZ6L, KCNA3, CLTRN, CCDC163, FLRT1, MYLK3, TMEM102, RNF227, KCTD12, MAP1LC3B2, H4C9, ADAP1, GARIN6, RIN3,
H3C11, SPATA18, SNORC, MRGPRF, ART3, ABCG1, LMTK1, ZNF541, ALKBH6, HSF2BP, TTLL11, C1QTNF4, C1QTNF1, C1QTNF3, PIH1D2, COG1, ACSL6, KCNS1, DACT3, KRT7, NLRC4, CTCFL, CLIC2, IGFBP3, CNGA1,
CLVS1, ATP6V1G2, BAALC, RTL4, MANSC1, ATP6V0A4, ABHD11, SLC14A2, PABPC4L, ZNF548, JAKMIP1, HTR2B, DUSP8, CAMK2B, SCT, OXSM, ACE, SERINC4, AFAP1L2, PLA2G4B, SMIM10L2A, HEY1, STX1A, CDHR4, CRYBB3,
CFAP43, SLC2A6, CRYBB1, TMX4, UBE3B, LEFTY1, TBC1D17, CMKLR2, CAB39L, DDX56, NOL4, CCDC174, PDGFC, ZNF239, TUFT1, PDGFA, SH3BP1, ANGPT2, KIF14, KRABD4, HID1, UXS1, SH2B2, PIP5K1B, EFNA2,
SPRYD7, CDH7, FBXL6, TMSB15B, TMEM216, NMRK1, CYP27A1, FAM185A, SEMA4A, GK, PELI2, BRD1, CGAS, MCC, PTCD2, NSUN3, CD44, VIPR1, EPOR, DONSON, BABAM2, TSG101, SLC13A4, LARGE2, L3HYPDH,
AMIGO2, CCDC61, MAN2B1, MLF1, C3orf62, TBCK, HTATIP2, GDAP1, AS3MT, STIL, ATP1A1, ZNF320, STK35, PPT1, PPP6R2, ESRP1, TEX261, TBC1D1, CYCS, SMAD1, RBMXL1, GNA14, PDPK1, GPR82, PLAA,
CKAP4, CERS2, EME2, ARHGEF35, LEPROT, ZMYM4, SLCO2A1, VDAC3, NBPF14, NOC3L, TMEM161A, KCNMA1, SEMG1, HMOX1, PDCD10, UBXN4, PI4K2A, B4GAT1, FAM120B, ICE1, EXOSC4, CEP78, ACTB, TAF7, MRS2,
SVIP, IGF2R, HSDL2, BCKDHA, ALAS1, APBA1, CDS1, SLC12A5, MYOF, WDHD1, ECE1, MT1F, DUSP5, DPP8, KCTD18, RIMOC1, CATSPERE, SOS1, RIGI, ABRAXAS1, DIPK2A, HEXD, MIGA2, TENT4B, QPCT,
ALG1, CRYZL1, LRRC20, PSMB4, TMEM165, DRC8, COL14A1, SUGCT, PPP1R21, ACACB, EXD1, GPR146, CHCHD6, BORCS5, PUDP, STIM2, HK2, TRAPPC5, WDR83OS, BCCIP, SYNGAP1, KLK8, KHDC1, P2RX5, SEC63,
PANK3, OPRM1, YPEL1, QTRT2, MMP24OS, C18orf32, PROS1, TCERG1, GIPC1, BASP1, ALDOA, CFDP1, NHLH2, ZFPM2, NOP56, NDUFB6, PKDCC, SLC37A3, CDK14, PARP6, SLC35B4, CDH4, CDH1, STX2, SERP1,
STX6, HMGN3, GRPEL1, TTC3, MALL, STAP2, PGGT1B, CFAP58, IBTK, INTS1, IFT140, LDHC, SYNGR1, RYR3, CCT5, BTAF1, FAM89B, CPSF2, CCT8, NRAS, CROT, FABP5, PGAM1, DUSP16, APEX1,
ZNF45, TYW1B, ATPAF1, MEF2D, SIRT5, BIRC6, SPRY4, PPARA, DCUN1D2, C1orf116, WSB2, TPM1, SON, TMEM243, TMEM240, TNNI1, SENP3, PNMA3, TAOK3, DIDO1, GCAT, FAM114A2, MFN1, ZNF394, DHCR24,
ZBTB14, LCMT2, HRAS, KIF18A, ZBTB11, MRAP2, IFIT3, RPS18, PYGB, RPS12, CSNK2B, TLN1, CD40, SACK1E, RHEB, USH1C, ERBB3, ERBB4, EXOC8, PSMD9, KCNG2, SNRPF, DNMT3B, RBP2, ZNF69,
MAF1, E2F3, H3C8, ZC3H8, ARCN1, PRADC1, CLINT1, ATP5PB, IWS1, PSMC3, VPS35, MAP2K5, IMPACT, SNX25, APH1A, SLC17A5, FCGRT, ARHGAP23, GLRX5, SVIL, MKKS, YBX3, EDIL3, MLH3, NEK6,
SYNGR3, DCLK1, LMBR1L, FAM229B, STK17B, ZNF639, B2M, MTRFR, MTMR7, ROR2, ACOT7, MCRIP2, SGO1, NALF1, CNTRL, BCAP31, YIPF5, RAD54B, LDAH, CDIPT, CKS2, ACSS2, CLASP1, TM7SF2, ZNF710,
TAF8

Decreased expression (1000):
SLC52A3, HEG1, PRDM14, ADAMTSL3, ZDHHC18, SRPX, GSDMD, SYT4, RAB6B, CALCOCO1, ZNF621, LHFPL1, MPV17L, FIGNL2, DNAJC28, CCDC74A, LRRC34, CLN3, ENG, RASSF1, MMP23B, CRYGD, CA13, SLC2A14, CA3,
FBLN2, ZNF185, CRYL1, IQCC, MAP7D2, NANOS1, TRIM36, PPARG, ZBTB9, PLEKHG6, KNDC1, PIGB, PIGH, ATP13A1, LRFN3, ACMSD, INAFM2, RNF26, ID4, AMOT, LAMA3, ATP4A, PAN2, MALRD1, ZNF226,
NCKIPSD, DNAAF4, SLC61A1, FAM241B, DCAF12, NPAS3, SAMM50, BSPRY, ALDH16A1, ZNF432, LPAR1, CCP110, ZNF347, DLST, BKGD, IKZF4, BRWD1, ATL3, MTX3, POM121C, CEP72, EPS8L2, MTMR2, NME2, ATL2,
DVL2, CLPB, SLC9C1, NUDT7, SMCR8, PPOX, ACYP2, NDUFS2, EEIG1, ELOVL5, SDK2, DZIP1L, ERLIN1, TEC, HNRNPA1, COL9A3, AGRN, CFLAR, LEPR, DIPK1B, SSU72, GLB1, TNS3, GRB14, MARCHF6,
PLPP1, RPL10A, CDKN1B, MICU2, PRRC1, TRIP11, KRABD5, CUEDC1, POT1, PPP1R1A, TMEM18, CCDC136, PES1, RRP12, MFGE8, DCAKD, TRIM4, KLHL3, YME1L1, P3H1, PBK, INTS4, YKT6, ZNF280D, RASA3,
DUSP3, DCC, ERAL1, TRHR, ART4, GAGE12C, RFPL4AL1, TMEM200B, GSDMC, UPK1B, HLA-DQB2, KRTAP11-1, LRRC24, ALPP, ALPL, GOLGA8Q, GOLGA8N, VMO1, SGSM3, SYCE1, SLC18A1, STRC, SLC17A4, STH, SYT8,
CEND1, LRRN4, RNF170, LMX1A, ETV3L, G3BP1, LAMB3, MGP, CPN2, HLA-DMB, KRT39, KRT35, IL21, IL20, IL24, PCDHAC2, OPTC, PLA2G2C, PLA2G2E, OR8J2, REG1B, GPR149, GPR150, GPR157, SIPA1L2,
TSPAN16, PDX1, KLHL10, IGIP, PHGR1, N4BP2L2, SLC25A34, SLC25A30, LY6G6D, LGALS16, RBBP8NL, ORM1, CLEC1B, SPRR3, TRIM9, PFN3, CYTH4, DCD, CDH26, PRAC2, TMPPE, SEL1L2, CD28, PSG4, LSM4,
AKR7A3, CTRB1, PLCD3, CLEC4A, HSD11B1, LHX3, SLC38A3, NCR1, UBXN10, DND1, IBSP, IGLL5, TYMP, CTSF, IP6K3, CRHBP, SYNGR4, ZNF516, TSPYL6, NTN3, GSTA5, SIGLEC16, SIGLEC14, SIGLEC15, SIGLEC12,
SIGLEC11, FCRL1, FCRL3, FCRLA, ACSBG2, SCUBE3, COL9A2, ZC3H12D, FGB, BSPH1, IL9R, TAAR6, TAAR1, TAAR2, TAAR9, TAAR8, SPEF1, HERC6, IFNB1, HLA-DQA2, CHRNA4, CHRNA6, LENEP, SPRED3, KLK7,
FAM135B, TEX14, EPGN, ZFP92, EGR2, PCDHA11, GTF2A1L, PATE4, P2RX1, P2RX2, ZNF80, HRCT1, TIPE2, DHH, NRIP2, TEKT4, LOC102723971, SEC14L3, DNTT, IL40, CCL11, SYNPO, ALOXE3, MUC15, OR52K1,
GPR119, CCDC179, HCK, SHISA8, PCDHGA3, TLR10, CGB5, CGB7, CCDC27, TRIM58, ATP6V1E2, APOC2, PAGE2, SH2D4B, SLC6A12, CD55, SLC47A2, SULT2A1, PLET1, FBP2, TDRD10, SLC32A1, ERICH6B, IGFALS, BPIFB1,
ZNF540, C2orf66, LRRIQ3, LCN2, LCN9, RTBDN, SCML4, EVX2, OR5H14, CYP2A6, OR7E24, FAM222A, CPSF4L, CTAGE9, CXCR2, CXCR1, CLRN2, CRYBB2, OR9A4, PALM, HHLA2, KNCN, SPANXN4, S100A13, S100A12,
FATE1, SERPINB10, OTC, TNF, HCRT, CERKL, USP17L22, CST4, GP2, ZBP1, PIK3IP1, NXNL1, C20orf173, TGFA, OXGR1, IGFL1, LCE6A, OR10J4, CT55, RAD21L1, CNTF, CNPY1, IGFBP7, CSF2RB, ARHGAP24,
GNA15, CCL25, SULF2, KIAA1549, ENDOU, A3GALT2, PDCL2, PCDHGB2, PCDHGB7, ZNF365, ZNF366, PRF1, VHLL, DUSP21, MORC1, OR6C75, MPC1L, KIR3DL2, IL13RA2, KRTAP21-3, DYTN, ZNHIT2, ZP4, TBPL2, KCNC3,
OR8H1, OMP, HCAR3, HCAR2, HCAR1, SCGB1A1, PDCD1, PRND, PRSS56, PRSS58, IFIH1, DEFB112, DMBT1, IER5L, C4orf51, RUFY4, OR13A1, OR4D10, PTGDS, TBC1D21, TBC1D28, MTG1, NUTM2F, AHCY, EPO,
PAGE2B, PAQR4, USP17L4, TPK1, ARMCX4, FUT5, FUT8, CERCAM, CHRM4, PATE3, PATE2, RNF223, RNF224, FGF16, VCAM1, CYP2C19, RERGL, LRRC74A, LRRC74B, CLCA2, APOL4, APOL1, LAMP5, NAT16, EPN3,
CD8B, PPY, PRAP1, PTCRA, SNTN, TICAM2, REEP6, FES, TRAM1L1, ZNF292, OR10G4, FOXP3, LRRC38, OR2AE1, CLHC1, OTOGL, PSG11, IFNG, SLX1B, OR5AC2, SDSL, OR10G7, OR10G3, OR10G9, GLRA1,
PADI2, PPP1R36, GUCA2B, POU5F2, SSX5, SSX2, TAS2R43, TNS2, MMP11, SHISA3, SERPINC1, GCSAML, OR51I2, KRTAP9-4, OR52I1, MEIOB, OXER1, IL17C, KIF19, NLRP4, NLRP7, NLRP6, NLRP3, ASCL4, C5orf46,
DEFB125, MAGEC2, ICAM4, NEUROD1, C14orf180, CLEC2A, OR6B3, ANKRD30B, CIRBP, DBP, ISLR2, TMEM52B, RDH16, ABRA, CD34, R3HDML, ALDH1A3, KRTAP13-2, IGFN1, CCR10, RBP4, HOXB4, RUMY1, EBI3, EN1,
OR14I1, METTL21C, CTRB2, OR4X2, KRTAP4-2, BTBD16, TPRX1, PCDHGA11, RNASE3, RNASE2, RNASE6, ACRBP, FGF6, FGF5, FGF2, NKD2, LEP, DGKG, EMC8, HACD4, KRTAP5-7, STAP1, SLC10A6, SLC10A4, PNLDC1,
CFAP54, ABCA2, RTP5, VLDLR, MAS1, OIT3, MYL2, MPP3, CHRNB3, CSNK2A3, HMX2, SP2, PTCHD4, TMC3, HLA-DPA1, ZAP70, PRAMEF6, CLCN1, SULT6B1, LGALS2, LGALS4, JCHAIN, BMP2, PRDM12, AVP,
ADH7, GRIN2C, TAS2R10, ATOH8, KRT77, IL6R, PTK6, CRYGC, HBB, HBZ, GPR107, SETSIP, LRRC63, LRRC66, WNT8A, FERD3L, S100A9, S100A3, S100A2, LRRIQ4, GNG10, SHE, OR1D2, DRGX, TBC1D22B,
TMEM143, GTPBP6, TMEM82, TRIM49, IVL, GAGE12F, PRSS36, ACVRL1, CLEC5A, CELA1, ZNF324B, PPIAL4G, RGPD4, CCT6B, TMEM79, MS4A15, GMFG, ZSCAN23, ZNF556, PTGER3, SNRNP27, C3orf22, NKG7, TNFRSF9, INS,
GSG1, PRAMEF25, ZNF799, BIRC7, STRA8, PRAMEF4, BRINP3, OTUD6A, OR13D1, DNASE2, GFI1, OR2W3, SLC39A5, TMEM63A, OR5F1, VRK1, TNIP3, SPINT3, GIMAP7, MYOM2, GPR21, PBOV1, CRCT1, C19orf67, TAS2R8,
ASPA, GABRA6, RSPO3, RSPO1, ASB10, ASB14, CEP295NL, GFAP, TCL1A, CT47A1, TYRP1, CD300LB, FAM90A1, ARHGAP31, ARHGAP36, BMP8B, MBD3L5, KCNJ9, UNC13A, FOXR2, NCOR2, TEF, LRRC52, LRRC53, OR4K2,
AADACL3, GJB4, PSMC1, ELSPBP1, SKOR1, PTAFR, VDR, CCDC62, SLC25A48, UMOD, SIRPB2, IFI44L, RASSF10, TNFSF15, TM4SF20, TOMM20L, NCF4, OR8I2, GLYAT, SERPINE3, C4A, CAPNS2, ZNF467, PKP3, OR5K1,
ECSCR, SLC35G4, EPPIN, NDST4, OR1A2, OR1A1, UGT1A8, UGT1A4, UGT1A6, UGT1A1, ZEB2, MAGEA9, PRELP, OR10V1, NANOS2, CYP2E1, SPINK7, SPINK6, PLIN4, EGFL8, CELF4, OR52A5, OR4F15, SLC46A3, XAF1,
NPPB, NPPC, OR5C1, ADGRE1, ADGRE3, CTRC, RXFP3, SIGLECL1, SLC26A9, MAGEB16, SACK1C, PPP3R2, SCG2, BNIPL, WDR87, FAM180A, LCE1F, ENAM, FGF21, CLEC12B, TNFRSF13B, SELPLG, LILRA6, ARAP2, CT47B1,
JOSD2, CYP11B2, COL20A1, ZNF283, ZNF281, IFNA2, CCKAR, ZRSR2, UPK3A, LAPTM5, HLF, CCDC116, SIX3, PAPLN, GJA9, CFHR1, SBK3, SLCO1B3, PIGR, GPR6, HNF4A, PDILT, PET117, TAS2R9, OR6T1,
ANGPT4, SYCP2, TAS2R39, KLF17, PLCXD3, BPIFA2, OR2A7, CD300LG, ZNF436, OR5H1, IL12RB1, SLFN14, CDX2, DTHD1, PRB2, PRB4, GGTLC1, WDR31, C1orf87, CCDC13, ZNF280A, VIP, COX6B2, MAGEB2, TEX101,
ERVFRD-1, SLC25A18, TNFRSF1B, OR6C6, DAO, AGA, MAL, OR8D4, OR8D1, GOLGA6L2, PSAPL1, CUL7, IDO2, HEMK1, ULBP2, HOXC9, HOXC8, C10orf67, OR2AT4, TMCO2, CXCL11, CXCL14, CXCL17, DNASE2B, S1PR5,
IL9, MCF2L2, NHLRC4, TLR6, TLR7, AWAT2, ZCCHC13, RNF113B, SLAMF9, SLAMF7, ZAN, APOBEC1, ARHGEF38, KLRF2, C1QTNF2, KCNT1, CREB3L3, LECT2, MYOC, ERVH48-1, GKN1, NPFF, ARMS2, OR4Q3, CCR5,
PABPC5, SBSN, PGLYRP4, UTS2, PCK1, OR10K2, CLEC17A, SAA4, NPIPB11, EXPH5, PGA4, PGA5, VCX3A, CASKIN1, TIMD4, TAS1R2, C15orf40, PABPC1L2B, PLEK2, LRRC71, GPR88, GPR84, ASIC1, ROPN1, FOXD4L1,
ZNF688, PCDHGC4, OR2L13, SMCP, FBXO25, RNF186, PRDM6, OR7D2, TAF1L, FCAMR, C15orf62, VSIG8, SHPRH, SELL, RTL1, ZNF443, CINP, OR5M3, FCMR, C10orf53, TMEM190, BDKRB1, ASB6, GCG, WDR64,
IGSF22, ADRB3, UGT1A10, ZNF729, IQCF2, ABCC11, COMMD3, CSGALNACT1, FTHL17, KLHDC7B, OR6F1, CEACAM5, PRR23D2, GSG1L, SPRR2D, KRT82, KRT84, OTOR, AMY1A, AMY1B, OR51E1, MTF1, BMP10, BMP15, RHCE,
KIR2DL4, HTRA4, VN1R1, CADM3, ALX4, GPR31, GPR35, GK2, HBG2, LCE3D, ROPN1L, OR10H3, C3AR1, GBP3, GBP4, OR6N2, OTOS, PTH1R, DDC, TMOD4, TMOD3, ELFN2, SPATS1, ERVW-1, SELP,
PHF24, STING1, GPAT3, H3-5, ANGPTL8, ODAD1, PPP4R3A, ALPG, GMCL2, RAB6D, TAF11L12, CRYZL2P-SEC16B, P3R3URF, H2AL3, CCDC198, ANKRD40CL, SPACA9, CRACDL, DIPK2B, TAMALIN, CALHM5, AJM1, BNIP5, KASH5, RTL5,
SPATA46, BRME1, DYNLT4, CFAP141, SCAND3, ATP5MGL, CFAP97D1, H1-8, PRAMEF33, GARIN4, TERB2, TENT5D, MEIOSIN, TMEM225B, UBE2L5, CLEC20A, IQCN, PEAK3, SMIM31, GPR15LG, CD8B2, NPIPB12, ZNF593OS, LOC124904411, OOSP4B,
FOXL3, DEFB130A, CIMAP1C, REELD1, CSP2, PPIAP39, ZNF606-AS1, LINC02268, TEX50, MBD3L2B, TEX51, KDM4F, CIMIP7, SPMAP2, OR2I1, CIMAP1A, LOC112267897, SPMIP10, SPMIP11, SPMAP2L, ACKR5, FAM90A12, FAM90A11, SPATA31G1, GOLGA6L24

Gene list: THOC2
THO complex 2. The TREX multiprotein complex binds specifically to spliced mRNAs to facilitate mRNA export. The protein encoded by this gene is a member of the THO complex, a subset of the TREX complex. The encoded protein interacts with the THOC1 protein.[provided by RefSeq, Jun 2010] (NCBI Entrez Gene Database, 57187)
